TM9SF2
Homo sapiens, Harmonizome dataset CM4AI KOLF21J CRISPRi Gene Perturbation Atlas

transmembrane 9 superfamily member 2. This gene encodes a member of the transmembrane 9 superfamily. The encoded 76 kDa protein localizes to early endosomes in human cells. The encoded protein possesses a conserved and highly hydrophobic C-terminal domain which contains nine transmembrane domains. The protein may play a role in small molecule transport or act as an ion channel. A pseudogene associated with this gene is located on the X chromosome. [provided by RefSeq, Oct 2012] (NCBI Entrez Gene Database, 9375)

Set type: gene perturbation
Association: gene-gene perturbation associations by differential expression of gene A following perturbation of gene B
Measurement: gene expression by RNA-seq

Increased expression (243):
IL36G, JUNB, ANKRD22, SPINK4, CYP2E1, CX3CL1, PGAM4, UGT1A7, ZNF662, MBLAC1, PCDHGB3, TRH, CHRND, ASB15, IZUMO4, RS1, LOC390937, ERAS, NSMCE2, P2RY6, CFHR4, TPBGL, STKLD1, SRMS, C8orf48,
LRRC56, CEP295NL, OR51L1, OCSTAMP, PRSS36, MUC20, PRDM13, PRDM12, PTGS1, MRC1, GALR3, THSD1, GPR183, LCN10, TNS4, SLC30A4, SSTR5, GPR21, SLC9C2, C11orf87, ADGB, GADL1, BSX, PTGER3, TMEM71,
SP9, POFUT3, GK3, DNAI7, SLURP2, MYOCOS, H3-5, TLE7, DDC, C3AR1, LTB4R2, GPR35, MSANTD5, CFAP141, ODAPH, SPATA31G1, SPMIP11, CIMIP2A, LY6S, CIMIP7, LITAFD, CIMIP3, PRRT1B, MDFIC2, H4C14,
KRT80, CEACAM5, ARMCX5-GPRASP2, ZAN, TFEC, TLR8, NPIPB9, CYP3A4, TMCO2, MEOX1, OR51B5, CCDC17, PCDHB11, ARHGEF38, LECT2, RASAL3, ABCA9, GATA5, UGT2A1, SOAT2, TAS1R2, TAS1R1, OR2D3, PTH, ATP2B3,
SLC12A3, SECTM1, POU3F3, GP5, CERKL, AQP9, AQP6, SPATA31E1, CPSF4L, MAP3K19, KLF2, HKDC1, SLC6A13, RFPL1, MAGEA2B, ENDOU, TECRL, DUOX2, FAM25A, LPAR5, PRSS54, TSPAN32, CMTM5, DYTN, ALAS2,
PCDHGB4, C16orf78, SLC2A7, B4GALNT2, B4GALNT1, OTOP2, AKR7A3, DCN, FAIM2, ERVV-1, SERPINB8, GJB6, CNGB1, NT5DC4, ARL13A, CHIT1, FAM209B, GOLGA8R, ODF1, SEC14L3, CER1, ZCCHC12, LRRK2, EGR2, SIRPG,
UTS2B, SLC36A2, ITIH2, CACNG3, OR14A2, LRRC74B, IFITM10, PADI4, NMUR2, SLC22A9, LRRC38, CCDC166, OR10G3, BTBD19, RNASE9, SLITRK1, AIPL1, SLC22A7, MT1A, TWIST1, BTBD16, R3HDML, PITX3, H1-1, SLC46A2,
SLCO4A1, FAM53A, SERINC2, CYP11A1, ZMYND11, DCBLD2, CRACDL, BTC, MPL, ZNF577, TAF5L, NDUFAF2, GABRE, ZBTB3, SMARCAD1, CXCR4, SLC22A1, HIVEP1, GPC3, SGK2, NAALADL1, PRPH2, BTN1A1, GIP, BTLA,
ARG1, GINS1, C17orf58, PRSS21, TARS1, GADD45A, HOOK3, ZNF146, RSPO3, KAT2A, SRPX, ACOT2, THSD4, ANKS3, AFAP1L1, NAF1, SIAE, AIG1, PEX10, CHRM5, H4C9, ADPRH, TMEM120B, TNXB, MOB3A,
RFK, FNBP1L, TEC, SLC26A5, CPSF2, SPTSSB, PTGR2, FBN2, AMPD2, DAB1, NFU1, AASDHPPT, ANAPC11, ZC3H7A, ZBED4, ZNF736, ZBTB25, PTPRZ1

Decreased expression (99):
TLR2, ASNS, SHB, CLEC4A, RASSF9, IRX3, CCDC74B, FAM24B, METTL5, NME3, GPAM, LGALS9, FER1L6, AGBL1, RNF17, CHRNG, PADI1, PSCA, PON1, TDRD6, CD34, RFPL3, MYO16, GRM2, TNFSF4,
TMEM86B, TBC1D28, ASB4, CNR1, GPRC6A, PRDM6, KLK6, PGA5, CXCL13, RAD51AP2, OR7C1, SLC22A14, CST1, ATP13A4, GABRD, NAGS, SLC6A15, ZNF785, OGFOD2, KLF16, SPDYE18, ACCS, ZFYVE21, GPRC5C, PPP2R2A,
STX3, RLF, RELT, NPIPA2, ARHGEF16, HCK, C19orf85, SEL1L, RAB34, GFM2, TFPI2, GPR34, VSTM5, KCND1, SYT15B, AFG2B, LRP10, PSPH, PTK7, HYPK, OVGP1, SPMIP6, PON3, RIOK3, ZBTB39,
TMEM154, DRC3, CA12, CNOT11, APH1B, SFRP1, PSMB5, ASAH2B, SS18L1, ZNF311, EID3, PTPN11, CELSR2, WDR75, ZNF680, COPG1, MTMR10, MFSD11, ATP5PB, FGF22, PSD4, CCDC69, ZNF367, AUNIP
